# CPC007 A375 6H-k784-3187-10.0

Organism: Homo sapiens
Source: Enrichr library LINCS L1000 Chem Pert
Set type: genes differentially expressed after treatment with a drug or compound
Resource: https://clue.io/

Up-regulated or higher (98):
- CAPZA2 (capping actin protein of muscle Z-line subunit alpha 2)
- TBC1D1 (TBC1 domain family member 1)
- DUSP26 (dual specificity phosphatase 26)
- APOE (apolipoprotein E)
- DDX28 (DEAD-box helicase 28)
- RAP2A (RAP2A, member of RAS oncogene family)
- DUSP5 (dual specificity phosphatase 5)
- AKR1B1 (aldo-keto reductase family 1 member B)
- NTRK2 (neurotrophic receptor tyrosine kinase 2)
- ARHGAP22 (Rho GTPase activating protein 22)
- ARMC1 (armadillo repeat containing 1)
- NUDT7 (nudix hydrolase 7)
- MELK (maternal embryonic leucine zipper kinase)
- ADCY2 (adenylate cyclase 2)
- IGHM (immunoglobulin heavy constant mu)
- AGL (amylo-alpha-1,6-glucosidase and 4-alpha-glucanotransferase)
- HIGD2A (HIG1 hypoxia inducible domain family member 2A)
- BSPRY (B-box and SPRY domain containing)
- HOMER2 (homer scaffold protein 2)
- FOXC2 (forkhead box C2)
- CLDN7 (claudin 7)
- HNF4G (hepatocyte nuclear factor 4 gamma)
- APAF1 (apoptotic peptidase activating factor 1)
- LAMB4 (laminin subunit beta 4)
- GTF2H3 (general transcription factor IIH subunit 3)
- AK2 (adenylate kinase 2)
- PHGDH (phosphoglycerate dehydrogenase)
- ARHGAP19 (Rho GTPase activating protein 19)
- CRTAP (cartilage associated protein)
- ARHGEF15 (Rho guanine nucleotide exchange factor 15)
- ABHD2 (abhydrolase domain containing 2, acylglycerol lipase)
- CYTH1 (cytohesin 1)
- HSPH1 (heat shock protein family H (Hsp110) member 1)
- XYLB (xylulokinase)
- PLCE1 (phospholipase C epsilon 1)
- C5 (complement C5)
- ARID5B (AT-rich interaction domain 5B)
- KRT5 (keratin 5)
- NOTCH1 (notch receptor 1)
- ERLIN1 (ER lipid raft associated 1)
- HEMK1 (HemK methyltransferase 1, mitochondrial release factors N(5)-glutamine)
- ESR1 (estrogen receptor 1)
- DGCR11 (DiGeorge syndrome critical region gene 11)
- KCNQ2 (potassium voltage-gated channel subfamily Q member 2)
- GNG5 (G protein subunit gamma 5)
- KIRREL1 (kirre like nephrin family adhesion molecule 1)
- DCUN1D4 (defective in cullin neddylation 1 domain containing 4)
- MPC2 (mitochondrial pyruvate carrier 2)
- DECR2 (2,4-dienoyl-CoA reductase 2)
- GRN (granulin precursor)
- DICER1 (dicer 1, ribonuclease III)
- UTP14A (UTP14A small subunit processome component)
- DDX52 (DExD-box helicase 52)
- HNF4A (hepatocyte nuclear factor 4 alpha)
- HIGD1B (HIG1 hypoxia inducible domain family member 1B)
- TANK (TRAF family member associated NFKB activator)
- KNL1 (kinetochore scaffold 1)
- TG (thyroglobulin)
- CREB3L1 (cAMP responsive element binding protein 3 like 1)
- BCLAF1 (BCL2 associated transcription factor 1)
- ABR (ABR activator of RhoGEF and GTPase)
- HSP90B1 (heat shock protein 90 beta family member 1)
- ADH5 (alcohol dehydrogenase 5 (class III), chi polypeptide)
- COL1A1 (collagen type I alpha 1 chain)
- GHR (growth hormone receptor)
- PTK2B (protein tyrosine kinase 2 beta)
- CEP76 (centrosomal protein 76)
- CBLL1 (Cbl proto-oncogene like 1)
- SYK (spleen associated tyrosine kinase)
- ATP11A (ATPase phospholipid transporting 11A)
- FAIM (Fas apoptotic inhibitory molecule)
- LAP3 (leucine aminopeptidase 3)
- HAVCR1 (hepatitis A virus cellular receptor 1)
- NKAPD1 (NKAP domain containing 1)
- AQP1 (aquaporin 1 (Colton blood group))
- CD44 (CD44 molecule (IN blood group))
- PDE4A (phosphodiesterase 4A)
- AASS (aminoadipate-semialdehyde synthase)
- AP1M2 (adaptor related protein complex 1 subunit mu 2)
- VAV3 (vav guanine nucleotide exchange factor 3)
- ARHGAP28 (Rho GTPase activating protein 28)
- REG1CP (regenerating family member 1 gamma, pseudogene)
- APOOL (apolipoprotein O like)
- ZNF586 (zinc finger protein 586)
- PHKB (phosphorylase kinase regulatory subunit beta)
- HLF (HLF transcription factor, PAR bZIP family member)
- JPT2 (Jupiter microtubule associated homolog 2)
- NR0B2 (nuclear receptor subfamily 0 group B member 2)
- CCL25 (C-C motif chemokine ligand 25)
- CPD (carboxypeptidase D)
- PPAN (peter pan homolog)
- PAX4 (paired box 4)
- ART1 (ADP-ribosyltransferase 1)
- DTNA (dystrobrevin alpha)
- EPHA3 (EPH receptor A3)
- GPR22 (G protein-coupled receptor 22)
- CHMP1B (charged multivesicular body protein 1B)
- ARL6IP1 (ARL6 interacting reticulophagy regulator 1)

Down-regulated or lower (80):
ACOT7, ACSBG1, ADAMTS7, ADD3, ADM, ALOX5AP, AMDHD2, AP3S2, ARHGAP32, ARHGAP33, ARL1, ARL3, B3GAT3, BAD, BCAR3, BCAT1, BLVRA, CA4, CACNA1I, CALU, CEP97, CES3, CHEK2, CHL1, CHN2,
CISD1, CLEC7A, CLPTM1, CLUL1, CMKLR1, CNIH1, CNN3, CSGALNACT2, CTSE, CTSF, CUL4B, DAAM2, DAG1, DAXX, DCAF7, DUSP3, EBP, EIF5A, ELP5, EPHA3, FAM53B, FRMD8, GGNBP2, GP2, GRK3,
GUCA2B, H2AZ2, HAND2, HBB, HDAC6, HROB, JMJD6, LPGAT1, MAPKAPK2, MISP, NENF, NUS1P3, OXCT1, PCM1, PGAP4, PIERCE1, PLPP3, POP4, PSME2, RAB11FIP2, RALA, RECK, RPN1, RXYLT1, SATB1,
SESN1, STAT5B, TAT, TP53BP1, TSPAN3
